Genes Up-Regulated In The Astrocytes Of R6/2 Mice Vs WT At 1 Month Old GSE124846
Mus musculus, Enrichr library HDSigDB Mouse 2021

Study: GSE124846
Set type: gene signatures collected for Huntington's disease research
Resource: https://www.hdinhd.org/

Genes (195):
Abcc5, Acin1, Adam23, Adamts19, Aff4, Ahctf1, Ankdd1a, Ano2, Ap1s3, Aptx, Arfgef3, Arhgap32, Arhgef3, Astn1, Atg4c, Atp6ap1l, Atp7a, Atrx, B3gat1, B3gat2, Bbx, Bptf, Cacna1b, Cacna2d1, Ccnd2,
Ccnl1, Ccser1, Cd163, Cdh18, Cdh8, Cdk12, Cdkl2, Cep295, Cep350, Chd2, Cmtm7, Cnot1, Cntn6, Cntnap2, Coro7, Csmd3, Ctdp1, Cyp4x1, Dcc, Dcx, Ddx46, Dgke, Dido1, Dmxl1, Dock7,
Efcab7, Ep300, Epha6, Epha7, Ero1a, Exph5, Fam120c, Fbxl2, Firre, Fry, Ftx, Gap43, Golga3, Gprasp1, Greb1l, H2ac13, H2ac4, H3c13, Has3, Hcfc1, Hecw1, Helz, Herc1, Hook1, Htr2c,
Htt, Igf2r, Insr, Ints2, Jmy, Kcna5, Kcnq1ot1, Klhl14, Kmt2d, Lin28b, Lrfn5, Lrrn3, Lrrtm4, Lst1, Luc7l, Map3k13, Mdm4, Mdn1, Meg3, Mga, Mlip, mt-Co2, mt-Co3, Mthfd2, Mycbp2,
Myo9a, Ncoa2, Ndst3, Nexmif, Nf1, Nktr, Nudcd1, Nyap2, Ocrl, Ogfod1, Ogt, P2ry14, Paqr3, Pbrm1, Pcdh19, Pcdha2, Pcdha7, Pde4d, Peg3, Phip, Pik3cd, Plekhm3, Pogz, Polr2a, Polr3a,
Ppfia2, Ppp1r12b, Prr14l, Ptchd4, Ptprn, Ranbp17, Rapgef6, Raph1, Rbfox2, Rbm24, Rbm3, Rbm39, Rbm5, Rc3h2, Relch, Rictor, Riok1, Rnf25, Rnpc3, Rsrp1, Rtl1, Scaf11, Scn2a, Scn3a, Scn3b,
Sesn3, Slc4a10, Slc7a8, Slco4c1, Slf2, Slitrk3, Slitrk4, Slitrk6, Smchd1, Snapc3, Spata1, Spc24, Sptan1, Srrm1, Srrm2, Srsf6, Stxbp5l, Synrg, Tal1, Tasor2, Tgs1, Tia1, Tmem150b, Tmem245, Tpr,
Trio, Trip12, Trpm7, Ttn, Unc13b, Unc79, Unc80, Usp34, Vezt, Vps13c, Wsb1, Xkr4, Xrn1, Zdbf2, Zfc3h1, Zfhx4, Zgrf1, Zkscan8, Zswim8, Zup1
